# Cytosine Alpha-Ketoglutarate Tet-Tdg Reactivation GSE106178 1

Organism: Mus musculus
Source: Enrichr library RNAseq Automatic GEO Signatures Mouse
Set type: genes differentially expressed between conditions of a GEO RNA-seq study

Up-regulated or higher (250):
6430571L13Rik, 9430015G10Rik, Abcc10, Abl1, AC109138.1, AC139131.1, AC182748.3, Acad10, Acr, Acsf2, Aim2, Aldh1a1, Alg2, Alpk1, Als2cl, Amer1, Amigo3, Ankrd39, Anks3, Apbb2, Apoo-ps, Arap3, Arhgap8, Arl10, Arrdc1,
Arrdc2, Asb18, Asic3, Atxn7l2, BC048679, Bhlhe40, Bhlhe41, Ca8, Cacna2d4, Cacng7, Capn15, Caps2, Carns1, Castor1, Cc2d2a, Ccdc162, Ccdc85b, Ccm2l, Ccn1, Cdh23, Cdk7, Cenatac, Cers1, Chd4, Ciart,
Cpeb1, Cplane2, Crocc, Crx, Csrnp2, Ctf2, Cxxc5, Cyb561d1, Cyp4f17, Dbp, Dgkz, Dnase1, Dnm3, Dusp10, Dusp14, Eepd1, Elf5, Eme2, Eqtn, Ewsr1, Fam177a2, Fam219a, Fance, Fbxl14, Fgfr1,
Fn3krp, Foxp2, Fut2, G0s2, GM11032, Gm14042, Gm15899, Gm17131, GM17661, Gm17971, Gm42857, Gm42878, Gm5127, Gm7276, Gm7332, Gm9821, Gnmt, Gnpda2, Gpc4, Gss, Gstt2, H2bc23, Hdac7, Hdac9, Hemk1,
Hmgb1-ps8, Ier3, Ift27, Ints6l, Itpripl1, Jak3, Kcna5, Kctd15, Kif28, Klhl11, Krabd3, Ky, Lama5, Lbx1, Lnx1, Lrrc74b, Lss, Lzts1, Maf, Mafb, Mamstr, Mapk8ip3, Mfsd2b, Mlph, Mmrn2,
Mocs2, Morc2b, Mrgprh, mt-Nd4l, mt-Nd5, Mta2, Mtx3, Muc4, Myod1, Naa40, Napb, Nfatc2, Nfkbia, Nos2, Npc1l1, Npr1, Nr1d1, Nscme3l, Ntf3, Nwd1, Or51e2, P2rx6, Pde4c, Pdp1, Per1,
Per2, Per3, Pex26, Pfas, Phf1, Phldb2, Pik3c2b, Pik3cd, Pla2g4b, Pla2r1, Plekha6, Plekhh3, Pln, Poln, Pou4f1, Ppat, Ppp1r1a, Ppp1r3f, Ppp4r1l-ps, Rabep2, Rabl2, Rasd1, Rasd2, Rasl11b, Relb,
Rem1, Rfx5, Rfxank, Rgs11, Rhob, Zfp36, Rrad, Rubcn, Saa3, Sac3d1, Sdc3, Sec14l5, Sema6b, Sema6d, Serpini1, Setd4, Sfi1, Sfxn3, Sh2b1, Sh2d3c, Sh3tc1, Shank3, Sigirr, Slc10a6, Slc12a5,
Slc25a25, Slc28a1, Slc28a2, Slc35e2, Slc50a1, Slc6a9, Slc9a5, Slx4, Smad6, Sox17, Sox4, Sparcl1, Spc24, Spry1, Ssbp4, Tbc1d31, Tcim, Tedc2, Tef, Tenm3, Tgfb2, Tgfbr3l, Tlcd2, Tmem184b, Tmem51,
Tmem72, Tnfaip3, Tnfrsf18, Tnk2, Trex1, Trim21, Trim39, Tspan13, Tspan4, Tulp3, Ush1c, Ushbp1, Xntrpc, Xpo6, Zbtb7b, Zcchc7, Zeb1, Zfp445, Zfp64, Zfp687, Zfp69, Zfp773, Zfp972, Zfp974, Zgpat

Down-regulated or lower (250):
Fbxo30, Cyria, Arsi, Col5a3, Slc9a2, Nrip1, Sgk3, Gask1b, Lrrc30, Fitm2, Tmem140, Mcpt4, Ccl9, Adgrb2, Msc, Ern1, Gbp6, Slc1a4, Slc7a8, Klf5, Serpina3c, Thbs1, Prelp, Mfap4, Plau,
Dcn, H2-Aa, Slc16a9, Gm17952, Pf4, Col24a1, Irf2bp2, H2-Ab1, Myh10, Col4a1, Dact1, Lrrc52, Pnrc1, Dusp16, Pdgfra, Smad3, H2bc6, Gm12033, Actg2, Actc1, Enpp2, Nrbf2, Trim66, C1qa, Ubc,
Ucp3, Sparc, Vcan, Syt12, Lyz2, Fnip1, Lrig1, Olfm1, Cyp2e1, H2-Eb1, Phlda1, Wbp1l, Clmp, Gna13, Pstpip1, Penk, Cblb, Rnf121, RP23-145I16.3, Adamts5, Mmp2, Lamc2, Ccr2, Klhl23, C4b,
Esrrg, Npas2, Col22a1, Zfp703, Tppp3, Btbd9, Prkar2b, Cyren, Wipf3, Lyve1, Bach1, Ms4a4a, Foxs1, Ctss, Gmds, Fhod3, Retreg1, Adnp2, Foxo1, Shc2, Ccdc80, Heyl, Sspn, Emilin2, Neto2,
Spon2, Col3a1, Igf1, Retnla, Wfs1, Htra3, Gabarapl1, Zxdb, Spsb1, C1qc, Rgs2, Pkp4, Mmp14, Hbegf, Trim63, Rasl10b, Lpgat1, Gpr176, Rcan1, Chodl, Lpin1, Sulf2, Tceal5, Cd74, Angptl4,
Zbtb2, Cdo1, Dusp4, Gpat3, Pdgfrl, Cyp1b1, Zfp568, Sorl1, Tango6, Klk10, Serpinf1, Dapk1, Axl, Dusp18, Pck1, Lmod2, Tle4, Scn7a, Adgrd1, Gvin-ps2, Tent5a, Rnase4, Sfrp1, Tmem254, Sdc4,
Uchl1, Tiam2, Pdk4, Slc43a2, Nedd4l, Ntn4, Rab11fip5, Tgif1, Anxa1, Efemp1, Fn1, Pgm5, Nfe2l2, Hp, Cfd, Nfil3, Rap1gap2, Fxyd3, Bmpr1b, Hpgd, Tigd4, Col14a1, Ccl6, Tmem82, Gck,
Bcl2l11, D16Ertd472e, Aff1, Rflnb, Scd1, Myoz2, Col1a2, Fst, Cidec, C1qb, Igsf8, Prss23, Tns3, Gm43302, Rnd3, Adamts4, Slc7a5, Id2, Gm15501, Scara5, Col5a2, Dusp8, Fmod, Fstl1, Zc2hc1a,
Fbn1, Svip, Gbp10, Col1a1, Egln3, Adipoq, Igsf1, Erfe, Calml4, Pik3ca, Daam1, Arid5a, Pdp2, Gm44126, Sod3, Eya1, Ypel4, Tcp11l2, Trf, Arhgap10, Cpne7, Hmox1, Bmal1, Swt1, Hr,
Zfp770, Gm4841, Tbc1d1, Alpk2, Chrnb2, Adgrg2, Folr2, Serping1, Nos1, Tyrobp, Slc41a3, Rpl3, Gpat4, Angptl7, Ccn2, Uhrf1, Rad51, Clec16a, Mfap5, Slc60a2-ps2, Nln, Dse, Metrnl, Trim16, Fgf6

Study: GSE106178
